CAMK2G knockdown 96h HCC515
Homo sapiens, Enrichr library L1000 Kinase and GPCR Perturbations

Set type: genes differentially expressed after knockdown, knockout, mutation or overexpression of the named gene
Resource: https://clue.io/

Up-regulated or higher (300):
ABCB9 ABCC6 ABCF1 ACOX2 ACTB ACTL7A ADAM18 ADGRV1 AKIP1 AMZ2 APLP1 APOC4 APOL2 APOOL APTX ARHGAP26 ARR3 ATOX1 ATP5F1A ATP6V0B B9D1 BABAM2 BAG4 BICDL1 BPY2
BRSK2 BTC C2CD2L C5AR2 CACNA1C CACNA1H CACYBP CBX8 CCDC85B CD44 CFL1 CHAF1B CHD3 CHMP1B CIRSR CLOCK COL4A4 COMMD8 CPLANE1 CRAT CRLF2 CST5 CT62 CTAGE11P CYP20A1
DAP3 DCAF17 DGCR11 DGKQ DHPS DNAJA4 DNAJB12 DNASE2B DRD2 DUSP21 DUSP26 DYNC1I1 DYNC2LI1 DZIP3 EDN2 EEF2KMT EPCIP EPHA1 EPHX2 EXOSC9 FAAH FADS1 FAM106A FBXO4 FBXW12
FKBPL FLJ11292 FLJ11710 FLJ21369 FRS3 FZD7 GABARAPL3 GABRB1 GABRG2 GAPDH GH2 GHRHR GKN1 GLP2R GMNN GNRHR GOLGA8A GP6 GPR37L1 GPR75 GPR88 GRIK3 GRK2 GRK6 GRM7
H6PD HESX1 HIVEP1 HPS4 HPX HRH4 HS6ST1 HSD17B10 HSF2BP HSPA14 HTR1A HTR4 IFNB1 IFT122 IFT38 IL12B INHA IQCH IRF5 ITGAM ITIH3 KAT2A KCNA4 KCNB2 KCNH1
KCNJ9 KCNK15 KERA KHK KIAA0753 KLHL11 KLHL22 KLKB1 KPNA6 KRT35 KRTAP4-7 LAS1L LBP LGALS13 LGALSL LILRB5 LIME1 LINC00339 LINC01711 LOC100505960 LOC100507164 LOC400084 LOC441204 LPCAT1 LRIT1
LTB4R LUZP1 LUZP4 LYRM9 MACF1 MAGEL2 MAP2K4 MBP MCM9 METTL2B MFSD11 MGC2752 MICALL1 MYBBP1A MYL3 MYO5A NAT9 NDNF NDUFAF5 NDUFB2 NIPA2 NLGN1 NOTCH2NLA NOX3 NR1D2
NR5A1 NSA2 NUDT7 OGA OR2B6 PAPPA2 PAQR4 PCDHA2 PDCD1LG2 PIP5K1A PIWIL1 PLA2G3 PLBD1 PLEKHA6 PLTP PNO1 PODNL1 POLR2C POLR3C POU1F1 PPID PPIL2 PPP1R37 PPP4R3B PPY2P
PRDM9 PRKACG PRKN PRMT3 PRPH2 PRSS53 PSMD9 PTH1R PUS3 QTMAN RAB11FIP3 RABGAP1 RAD54L2 RANGAP1 RBKS RBM48 RCVRN RHCG RHPN1-AS1 RMND5B RNASEH1 RND2 RNF34 RNF40 RO60
RPL13P5 RPL23A RPL32 RPL34 RPL35A RPL39 RPL6 RPP25 RPS16 RPS20 RPS23 RPS24 RPSA RRP9 RXRB SAA3P SCN11A SCN2B SCN7A SFRP5 SH2D3C SHFL SIM2 SLC16A10 SLC19A4P
SLC24A1 SLC25A1 SLC25A3 SMYD5 SNX17 SPAG11A SPDL1 SPO11 SSX3 ST13 ST8SIA3 ST8SIA4 STUM TACR2 TAFAZZIN TBC1D22A TBX4 TCF7L2 TCP11L1 TFB1M TGM2 THPO TKFC TMEM209 TNFRSF9
TPRA1 TRANK1 TRMO TRMT1 TRPC7 TSC22D1 TTR TUBA1B TUBG2 TUBGCP5 UBE2O UBE2Z UQCRC2 VHL VKORC1 VTN XRCC4 XYLB ZBTB14 ZBTB20 ZCWPW1 ZFHX2 ZNF205-AS1 ZNF749 ZSCAN12

Down-regulated or lower (300):
ABCG4, ACOX1, ACRV1, AGER, AGRN, AMBN, AMELY, AMOT, ANKRD12, ANKRD34C, ANXA2, AQP6, ARHGEF5, ASB6, ASF1B, ATG10, ATG7, ATP10B, ATP11A, ATP5IF1, AVL9, BAZ1A, BCL2L2, BICD2, BSDC1,
BTN2A3P, BTNL3, BTRC, BUB1, C14orf93, C22orf46P, CALCR, CAVIN2, CBLN1, CC2D1A, CCDC177, CD248, CDC14A, CDH1, CDH15, CDK13, CDSN, CDT1, CELSR1, CHPF2, CIAPIN1, CMKLR2, CNOT8, CNTNAP2, COG2,
CPLANE2, CRKL, CSF3, CSNK2B, CSRP1, CYP39A1, CYSLTR1, DDX28, DES, DHFR, DHRS12, DOCK9, DOP1A, DVL3, DYNC1LI1, ELMO1, ENDOU, ENTREP2, EPHA5, ERCC3, EVPL, EYA3, FANCI, FBXO28, FEV,
FIRRM, FNTB, FOXP3, GABRD, GABRG3, GALNT8, GAS8-AS1, GDNF, GJA9, GLS2, GLYR1, GMEB1, GMEB2, GNAT2, GP5, GPATCH1, GPD2, GPR161, GRIK5, GSN-AS1, GSTCD, GSTT4, GUCY1B2, H2AC16, H2AJ,
H2BC3, H3-4, HAO2, HCN4, HDAC4, HEATR6, HIGD1B, HIPK1, HLCS, HMGA2, HMOX2, HOXB3, HOXC8, HSF1, ID2B, IDH1, IFNA10, IFNA4, IFNA5, IGF2R, IL13, IL2RB, INHBA, INSL5, ITGA5,
KBTBD2, KCNH6, KEL, KIAA0485, KIF13A, KIF25, KPNA1, KRTAP9-9, KSR1, LGI1, LHX6, LILRP2, LINC01558, LINS1, LMAN1L, LMTK2, LOC157562, LOC646934, LOC79999, LRRC14, LY6G6C, LYPLA2P1, MAGEB3, MAN2A2, MAP7D1,
MAPK14, MAPK8, MASP1, MAX, MCM5, MCM6, MCPH1, MCUB, MEA1, MED13, METTL3, MIA2, MILR1, MSRA, MTERF4, NAB1, NCF2, NFKBIA, NFKBIL1, NGDN, NOL9, NRXN3, NTHL1, NTN3, NUP153,
NUP155, NUP93, OCA2, OCM2, OR7A17, ORC4, OSBPL10, OTUB2, PAAF1, PDGFRB, PFDN4, PGAP4, PGP, PHF20L1, PLA2G2F, PLAA, PLCB2, PLEKHM1, PLN, PML, PNLIPRP1, POMP, POU2F3, POU3F4, POU6F1,
PRAMEF10, PRF1, PRKAA2, PRKCI, PRKD2, PRMT2, PSIP1, PSMA2, PSMD7, PTENP1, PTK2B, PTPRC, PTPRO, RDH8, RERE, RET, RIF1, RNF186, S100A5, SBNO2, SCAND2P, SCML2, SCN9A, SEMA4A, SH3BP1,
SKIC3, SLC14A2, SLC18A1, SLC20A2, SLC25A12, SLC29A2, SLC38A1, SLC67A1-AS, SMARCC1, SMG7, SMPD1, SMPD3, SNAPC3, SNCA, SNED1, SNRNP25, SNTB2, SOX3, SPATA2, SPEN, SSBP1, ST20, STAU2, TAF2, TAF5,
TARDBP, TAS2R16, TAS2R7, TBCD, TBX2, TBX6, TCEA2, TCF3, TEDAR, TERF2, TFPT, TK1, TM9SF1, TMC7, TMEM109, TMEM151B, TMEM248, TMLHE, TMX4, TNFRSF4, TNFSF18, TNPO2, TNR, TOP1, TP53BP1,
TRIM10, TRIM14, TRIM46, TSBP1, TTC13, ULBP1, URGCP, UST, WDR4, WDR7, WNT10B, WNT6, WNT8B, XPO4, YIPF6, ZDHHC13, ZFP37, ZNF22, ZNF234, ZNF250, ZNF432, ZNF473, ZNF613, ZNF638, ZNF654
